# CPC006 MCF7 6H-tpca-1-10.0

Organism: Homo sapiens
Source: Enrichr library LINCS L1000 Chem Pert
Set type: genes differentially expressed after treatment with a drug or compound
Resource: https://clue.io/

Up-regulated or higher (16):
FDFT1 ANK2 ZWILCH SSBP2 CCND2 CPA2 BCL10 EPN2 VAPB PTMA PRKAG2 COX7C AMPD1 TRAM2 HBB NTRK2

Down-regulated or lower (24):
ACSBG1, AKT3, AOX1, APEH, ARID5B, ARPC2, ATP6V1D, CACNA1I, CADM4, CD81, CLN3, DNAJC1, DUSP14, EP300, ERGIC3, FBXL6, FRZB, GINS3, HEMK1, HLTF, NFKBIA, PSMB10, SPAG7, ZNF862
